Organism: Homo sapiens
Source: Enrichr library LINCS L1000 Chem Pert
Set type: genes differentially expressed after treatment with a drug or compound
Resource: https://clue.io/

Up-regulated or higher (15):
TM4SF1 C5 PLXDC1 NOS3 JPT2 PHKB SERPINB3 HDC XPNPEP2 RFX1 EMC7 PLXNB1 BCL6 CORO1A RNASEH2A

Down-regulated or lower (4):
CAPRIN1, CENPC, CRISP3, EML3

Set: CPC004 PC3 6H-gitoxigenin-10.0
